BRD-A95696820_-666_A375_6.0_h_10.0_um
Homo sapiens, Harmonizome dataset LINCS L1000 CMAP Signatures of Differentially Expressed Genes for Small Molecules

Set type: small molecule perturbation
Association: gene-small molecule associations by differential expression of gene following small molecule perturbation
Measurement: gene expression by L1000 assay

Increased expression (13):
ADH1B, CD36, DPYD, FRY, GUCY1A1, HLA-DQA1, HLA-DQB1, MAOA, MAOB, PLN, RBP1, SCGB1D2, WDR7

Decreased expression (23):
MARCKS, ANXA3, CCN1, ITGA6, EIF5A, CXCL8, SPRY2, SMS, RPL38, HMGA2, CTBP2, CMTM6, BACE2, RPL27A, 1060P11.3, RPS11, S100A11, COTL1, PXN, LXN, ADD3, HBB, CD59
